Organism: Homo sapiens
Source: Harmonizome dataset Carcinogenome Chemical Perturbation Carcinogenicity Signatures
Set type: small molecule perturbation
Association: gene-small molecule perturbation associations by differential expression of gene following small molecule perturbation
Measurement: gene expression by L1000 assay

Increased expression (11):
CEBPA, TLR4, BID, WIF1, JADE1, NFATC3, CD70, COQ8A, IL17RA, ACSL1, ALKBH4

Decreased expression (17):
TUBB6 CCNB2 NPDC1 PCCB SGK1 SMNDC1 ARPP19 DCK HS2ST1 KRT14 FOS LRCH3 SNX7 POLR2M RNF111 S100A8 TNFSF4

Set: CRCGN017_MCF10A.WT.HP_24H:K13
acrylamide 100.3 um perturbation at 24 h in MCF10A.WT.HP (Carcinogenome)
